Organism: Homo sapiens
Source: Enrichr library LINCS L1000 Chem Pert
Set type: genes differentially expressed after treatment with a drug or compound
Resource: https://clue.io/

Up-regulated or higher (49):
FAM234B, NEUROG3, CRYGB, DENR, DYSF, EMC7, PAGR1, CCND2, CACNA1I, EPHX2, WSB2, ECEL1, H2BC4, TFDP1, C1orf116, PGRMC1, ELF5, CDK10, EI24, SZRD1, WNT7A, RPN1, CRYGC, PNP, GZMH,
P4HA2, APOOL, INKA2, TSKU, DCAF11, ODR4, DAXX, DYRK2, CCKBR, CACNA2D2, CRYGA, ZNF821, THEMIS2, SEC61A2, IGHM, RASL12, PHKB, RAD50, BCL7C, OXCT1, FAM174C, CEP104, TAF1A, CDC42

Down-regulated or lower (59):
- ATP6V1A (ATPase H+ transporting V1 subunit A)
- CSGALNACT2 (chondroitin sulfate N-acetylgalactosaminyltransferase 2)
- TRAM2 (translocation associated membrane protein 2)
- CPNE6 (copine 6)
- MYL9 (myosin light chain 9)
- FOLH1 (folate hydrolase 1)
- PPAN (peter pan homolog)
- ESR1 (estrogen receptor 1)
- PIP4K2B (phosphatidylinositol-5-phosphate 4-kinase type 2 beta)
- MIA2 (MIA SH3 domain ER export factor 2)
- CLU (clusterin)
- IKBKE (inhibitor of nuclear factor kappa B kinase subunit epsilon)
- TRIM2 (tripartite motif containing 2)
- ALOX12B (arachidonate 12-lipoxygenase, 12R type)
- IGFBP1 (insulin like growth factor binding protein 1)
- KNL1 (kinetochore scaffold 1)
- GUCY1A2 (guanylate cyclase 1 soluble subunit alpha 2)
- ALOX12 (arachidonate 12-lipoxygenase, 12S type)
- CLTC (clathrin heavy chain)
- ANKRD12 (ankyrin repeat domain 12)
- PTPRC (protein tyrosine phosphatase receptor type C)
- AMD1 (adenosylmethionine decarboxylase 1)
- ASB4 (ankyrin repeat and SOCS box containing 4)
- HNRNPH3 (heterogeneous nuclear ribonucleoprotein H3)
- IGFALS (insulin like growth factor binding protein acid labile subunit)
- ENSA (endosulfine alpha)
- NRSN2 (neurensin 2)
- CES3 (carboxylesterase 3)
- AGGF1 (angiogenic factor with G-patch and FHA domains 1)
- AMACR (alpha-methylacyl-CoA racemase)
- EED (embryonic ectoderm development)
- ANKHD1 (ankyrin repeat and KH domain containing 1)
- IL22RA1 (interleukin 22 receptor subunit alpha 1)
- ACTB (actin beta)
- ANO10 (anoctamin 10)
- ASF1A (anti-silencing function 1A histone chaperone)
- ARHGAP22 (Rho GTPase activating protein 22)
- GABRG2 (gamma-aminobutyric acid type A receptor subunit gamma2)
- DUSP3 (dual specificity phosphatase 3)
- CALY (calcyon neuron specific vesicular protein)
- RUVBL1 (RuvB like AAA ATPase 1)
- BNC2 (basonuclin zinc finger protein 2)
- HTR3A (5-hydroxytryptamine receptor 3A)
- ATF1 (activating transcription factor 1)
- CLINT1 (clathrin interactor 1)
- ANK2 (ankyrin 2)
- GYG2 (glycogenin 2)
- CDC16 (cell division cycle 16)
- BCL6 (BCL6 transcription repressor)
- ADGRE3 (adhesion G protein-coupled receptor E3)
- ADCK2 (aarF domain containing kinase 2)
- PEX11A (peroxisomal biogenesis factor 11 alpha)
- CEP68 (centrosomal protein 68)
- H2AC4 (H2A clustered histone 4)
- ADAM5 (ADAM metallopeptidase domain 5 (pseudogene))
- H2AC6 (H2A clustered histone 6)
- LSR (lipolysis stimulated lipoprotein receptor)
- DICER1 (dicer 1, ribonuclease III)
- CACNB2 (calcium voltage-gated channel auxiliary subunit beta 2)

Set: CPC006 PC3 24H-BRD-K54256913-10.0
